Organism: Homo sapiens
Source: Enrichr library LINCS L1000 CRISPR KO Consensus Sigs
Set type: genes differentially expressed after knockdown, knockout, mutation or overexpression of the named gene
Resource: https://maayanlab.cloud/sigcom-lincs/#/Download

Up-regulated or higher (246):
ACIN1, ADCY9, ADGRL2, ADM, AFF1, AGAP1, AGPAT5, AHCYL1, AKAP13, AKAP17A, APOD, ARID1A, ARMCX2, ATAD2, ATP8A1, ATXN7, AZU1, BAZ2A, BCL2L2, BEX1, BRD4, CA12, CASP7, CBX1, CCN1,
CCN2, CD74, CD79A, CDC42EP4, CDC50A, CDK5RAP3, CDKN1B, CENPE, CEP350, CHD7, CHD9, CHGB, CIT, CITED2, CLIP1, CRABP1, CRABP2, CREB3L2, CREBBP, CTSG, CXCL1, CXCL14, DDX21, DDX3X, DLC1,
DSG3, DUOX2, DUSP5, EDEM1, EDNRB, EHD3, EIF1AX, EIF3M, ELANE, ELL2, EML4, ENOPH1, ENPP2, ESR1, ETS2, ETV5, EXOC5, F13A1, FAM110B, FCER2, FLNB, FNDC3A, FOXJ3, FRS2, GAB2,
GABRP, GATAD2A, GATM, GLS, GNA13, GOLIM4, GOLM1, GSTA1, GTF2I, HACD3, HIP1, HIPK1, HMG20A, HMGCS1, HMOX1, HNRNPA2B1, HNRNPA3, HOXC6, HSD17B6, HSPA1A, HSPA4L, HSPA9, HSPB8, HSPH1, IFRD2,
INSR, ITPR1, IVL, JAK1, JMJD1C, JMJD6, KANK1, KDM5C, KDM6A, KIF5B, KLC2, KPNA4, KPNB1, KRT14, KRT16, LAMP5, LMAN1, LRIG1, LSM5, MAN2A1, MAP7, MAPK8IP3, MDM2, MED13, MEF2C,
MELK, MID1IP1, MRPS30, MSL1, NAA15, NAV2, NBPF10, NDC1, NDRG4, NEFM, NFATC3, NKX2-1, NNT, NTRK2, OGT, OXA1L, PANK3, PARM1, PARP2, PAX5, PBX3, PCDH9, PDE4B, PHIP, PHLPP1,
PIGB, PIGR, PLCXD1, PLK2, PNISR, PPP1R13B, PPP1R15A, PPP4R3A, PRKD2, PRTN3, PUM2, RAB7A, RABGGTB, RAPGEF5, RASA4, RET, RFX5, RGL1, RHOB, RHOBTB3, RND3, RNF19B, RNPS1, RTN2, RTN4,
RUNX1, RYBP, S100A12, SASH1, SCYL2, SDC2, SEC14L1, SERPINB2, SERPINB4, SEZ6L2, SF3A2, SFMBT1, SIRT3, SLC2A3, SLC35D1, SLC38A1, SLC7A8, SMARCC2, SMC1A, SNAP25, SNRPA, SOX9, SPAG9, SPATA20, SPINK5,
SPRR1A, SPRR1B, SPRR2B, SPRY2, SRC, SRSF1, STAT6, STC2, STK26, STMN2, SUV39H1, SWAP70, TACC1, TAOK3, TFAP2C, TFF3, TIMM22, TLE1, TLK2, TM4SF1, TMEM131L, TMPRSS11E, TNC, TOB2, TPD52,
TRIO, TRIP6, TSC22D2, TTC39A, TTN, TUBA4A, TUT4, UBA6, UBB, UBP1, USP13, USP47, VAMP1, VAMP2, WBP2, WEE1, YWHAE, ZBTB35, ZBTB43, ZMIZ1, ZNF146

Down-regulated or lower (246):
ADA2, ADD3, ADH1B, ADIRF, AHNAK2, AKR1C1, AKR1C2, AKR1C3, ALG5, ALOX5, AMIGO2, ANKMY2, AP5S1, APOBEC3G, APOC1, ARHGAP15, ARL3, ARPC4, ARPC5, ASH2L, ASPN, ATP5F1C, AXL, BAD, BCHE,
BCL2A1, BIRC2, BIRC3, BPHL, C1R, C3, CAMK2N1, CAV2, CCL20, CCN5, CCNE2, CD36, CD52, CD86, CD96, CDH1, CDK2AP2, CDKN1C, CENPU, CETN2, CFH, CFI, CLEC7A, CLU, COL11A1,
COMMD8, COMT, COX7B, CP, CPVL, CREBL2, CRIP2, CRNKL1, CRYL1, CST3, CSTA, CTSH, CTSK, CX3CR1, CXADR, CYBB, CYTL1, DCN, DEGS1, DHRS7, DLD, DSTN, ECM2, EFEMP1, EFHC1,
EIF1AY, EIF5A, EPCAM, EPHX1, EPYC, EVI2A, F5, FABP4, FAM162A, FBXO28, FDX1, FST, FTH1, FXYD6, G6PD, GCHFR, GIMAP6, GINS1, GLRX5, GMDS, GNAS, GPR65, GPX1, GPX2, GPX3,
GREM1, GSTO1, GTPBP8, GUCY1A1, GUK1, HAMP, HGF, HILPDA, HMGB3, HNRNPL, HTRA1, IARS2, ICOS, ID1, IFI6, IFT52, IGF1, INSM1, JAG1, JCHAIN, KDM5D, KLRB1, KMO, KRT19, LDLRAD4,
LIMCH1, LOX, LPAR6, LSM1, LTBP1, LXN, LY86, LYPLA1, MAF, MAGEA6, MAL, MANSC1, MDK, MGP, MKKS, MLF1, MME, MRPL48, MRPL57, MRS2, MS4A4A, MSR1, MX2, NDUFB2, NDUFB5,
NDUFB7, NEDD9, NMU, NQO1, NQO2, NR2F1, NSL1, NUAK1, NUSAP1, NUTF2, NVL, NXT1, OGN, P3H4, PAK1IP1, PANK2, PCK1, PCNA, PELI2, PLA2G2A, PLN, POLR2G, PPP1CA, PPP2R3C, PRDX3,
PRKACB, PRKAR2B, PSMA6, PSMA7, PSMB9, PSMC2, PSME1, RARRES1, RARRES2, RBP4, RER1, RETREG1, RGS1, RGS10, RPP40, RPS4Y1, RRAS, RTN1, SAMSN1, SCD, SCNN1A, SDF4, SEMA3C, SERF2, SERPINB6,
SERPINE2, SERPINF1, SIRT5, SLC25A46, SLC35A5, SLC38A2, SLC6A8, SLPI, SNCA, SNRPB, SPARC, SPINT2, SRPX, SSR3, TCEAL9, TDP2, TFDP2, THBS1, THBS2, THYN1, TIMM8B, TIPRL, TM6SF1, TMEM14B, TMEM230,
TMT1A, TMX4, TNFSF10, TNS3, TOX3, TSNAX, TSPAN13, TSPAN4, TUBA1A, TXNDC9, UCHL1, UCHL3, UCP2, UFD1, UFSP2, VCAM1, VCAN, VNN1, WASHC3, WFDC1, ZNHIT1

Set: LDHAL6B
